Organism: Homo sapiens
Source: Harmonizome dataset LINCS L1000 CMAP CRISPR Knockout Consensus Signatures
Set type: gene perturbation
Association: gene-gene associations by differential expression of gene A following perturbation of gene B
Measurement: gene expression by L1000 assay

Increased expression (250):
ADO SFRP1 EGR2 CLTB HERPUD1 RRBP1 HK1 DNAJA3 ASCL1 AZGP1 CDA SFRP4 KRT14 TCN1 HSPA1A TFF1 MICAL1 MYH10 XPO7 PROM1 IGFBP6 FABP7 UBE2S SERPINA1 HOMER3
MUC5B CRYAB GSTP1 PKD1P1 RABEP2 CHST2 GNAS ADGRE5 POSTN NPIPB3 COBL ANXA6 KBTBD11 SPINT2 NPIPA1 MYH11 SCPEP1 SORBS2 SOX9 INHBA TGM2 ACTN1 GNA11 SETBP1 HACD1
MAF PDZK1IP1 SRRT EEF1A2 FMOD FLNA PYGB LTF IRS2 DNAJC7 PRMT1 COL9A3 PFKP SMAD7 AZU1 MFGE8 WASHC4 EPHB3 FUS TSPAN8 ELANE MGLL LTBP2 RET CTSD
CYBA PTN BTG2 SLIT2 EEF2 LMNB2 CLASRP JMJD6 ACADVL PPIF CLEC11A SCG5 PRKCZ U2AF1 PRPF19 TLE2 PTHLH SIRPA HSPB8 HLA-DQA1 PACSIN2 COG7 CTPS1 SRRM2 CEACAM5
MIA TWF2 GPI KRT7 LGR5 HMOX1 DACT1 SPATA20 PODXL ACTN4 EEIG1 FHOD3 CHST11 GRAMD4 GSN SERPINB5 GYS1 CAVIN3 KLC1 AKAP8 SMTN NDRG2 INPPL1 CLIP2 CELSR2
LGALS3BP MAP7 LIPG IRAK1 JMJD1C PLK1 TSPO TENT5A MVP PEBP1 NOTCH1 STUB1 MYH9 ABCF3 SYNE2 SLC39A14 FXYD3 SLC18A1 ADCY9 PIEZO2 FAM50A BMP2 ATP1A1 S100A12 CUX1
SIDT2 NDUFV1 SOBP TACC2 TGFB3 PIK3CD MSL1 HNRNPAB NCOR2 AOC1 VCAN GREB1 MGRN1 DGKZ CAPG ADAMTS5 DNAJC12 CIZ1 PRTN3 SORL1 BAX ACAA1 IGF1 KCNJ16 ZC3H12A
HAUS7 RASA4 PTPRE PKN1 SEL1L3 MALT1 WEE1 BGN FXYD6 OSBPL10 NACC2 EIF3B KANK1 RHOD NCAM1 PRKACA PLOD3 CEBPB PEG3 PNMA2 NEAT1 DLK1 CHGB GSDME LPCAT1
TUFM FOSB NOP16 SCRIB TRAF4 EPHA2 TRIP6 HNRNPD CDIPT PABPC4 TNFRSF10B NAP1L4 NUCB1 CLUH MLXIP OLFM4 ELAC2 CAPN6 SOX11 UBA1 SLC7A5 SEPTIN9 TRAPPC3 TARP KRT8
SLPI DHX30 GDI1 STAT3 LAT2 RABAC1 PEX6 TLE4 ENDOG CDC20 SUSD6 AACS MAPKAPK2 ANO1 NOL3 CALCA GOLGA8A DYNC1H1 DIAPH2 TUBB4B KRT18 SLC75A1 ISLR SULT1A2 TARBP1

Decreased expression (249):
HSPB1, CLEC2B, S100A2, SSBP2, F2RL1, TMEM14B, FZD6, CHAC1, EVI2A, CYP4B1, IFI44, CD69, GJA1, CASP7, CAV1, RPA3, H1-2, CNN3, ANXA1, COMMD8, HAT1, LYZ, PCK1, RNASE1, CHMP5,
TXNDC9, RSL24D1, CHN1, PDCD10, METTL5, RGCC, MMD, ALOX5, IFI44L, STEAP1, MECOM, UBE2B, PTGS2, SEPTIN10, UBE2E3, CASP4, CXCL10, TCEAL9, ERBIN, CPA3, ADH1B, SELENOF, NDUFB6, CYB5A, MOB4,
APOC1, LPAR6, FCGR2B, AQP9, PLA2G2A, CD99, ORC4, BTG3, MAT2B, PEX2, TMEM14A, CLU, TMEM106B, ITGB3BP, MRPL13, SRGN, SRP9, MAD2L1, HOXB7, CAV2, IFT57, RBM3, COMMD10, NPM3, GIMAP6,
MED28, BIRC3, CEL, SKP1, GGH, KCNJ2, SCGB1A1, CEP15, CD40, RDX, CDC42, ATF3, ARHGAP29, PLEKHF2, AP3S1, SPA17, TBC1D9, TMEM126B, CD48, HSPE1, STXBP6, CGRRF1, APOBEC3G, PGF, CD163,
ECI2, ADIRF, HPGD, KRT10, AP1S2, PSAT1, C1orf174, EFEMP1, IL1R1, PIR, C1D, ATP2B1, PSMD10, UCP2, LRRC17, NCKAP1, SDHAF3, CEP57, ARNT2, CNTN1, ATF1, MOCS2, CLDND1, PLS3, S100A9,
DSE, GSTO1, CSTA, LSM5, MLF1, GOLT1B, RTN1, NDUFB5, HOXD1, TCIM, TWF1, LY96, LIMS1, DPM1, CCNC, DAD1, NSL1, ALG5, TFDP2, EBAG9, ASPH, F13A1, TYROBP, TPBG, NEK7,
FABP5, ADAM9, SNRPG, PLPPR4, ENPP4, NAT1, COPS4, CADM1, ZNF226, FASTKD3, CFD, POLE3, GTF2H5, POLE2, GPR37, GNG11, ACTL6A, GNG10, ABCD3, TPRKB, C6orf62, SDHD, TMEM45A, RBX1, CYBRD1,
CETN2, IL15, VAMP5, CD9, FBXO3, NDUFS4, PSPH, MMP10, CAPZA2, TP53TG1, TFPI2, MSR1, ANKRD49, PSMA3, IFT25, H2AC6, LSM2, ZNF277, RCN2, MRPL48, DAZAP2, S1PR1, ZCCHC10, ABCG1, HOXB6,
CNIH4, ADM, OSBPL8, GIMAP5, GBE1, EMX2, TOM1L1, TMEM50B, SEC23A, SNX2, VSIG4, RWDD1, GPR65, SST, FCER1A, SNAP23, MRPL35, LYPLA1, SAP30, PRIM1, CDC42SE1, PLA2G4A, VTCN1, SSR1, CD52,
VAMP4, GTF2A2, AGTR1, TSPAN6, BACH1, SKIC8, PRKACB, RIN2, S100A4, SAR1B, IFIT1, TMED7, NUP37, CXADR, DYNLT1, YEATS4, DCK, SYT1, CYB5R4, LIPT1, MAL, ARL3, APOC2, AADAC

Gene list: KCNK3
potassium channel, two pore domain subfamily K, member 3. This gene encodes a member of the superfamily of potassium channel proteins that contain two pore-forming P domains. The encoded protein is an outwardly rectifying channel that is sensitive to changes in extracellular pH and is inhibited by extracellular acidification. Also referred to as an acid-sensitive potassium channel, it is activated by the anesthetics halothane and isoflurane. Although three transcripts are detected in northern blots, there is currently no sequence available to confirm transcript variants for this gene. [provided by RefSeq, Aug 2008] (NCBI Entrez Gene Database, 3777)
Link: https://ncbi.nlm.nih.gov/gene/3777
